Gene list: Maps Epigenomic State Lines GSE134459 1
Species: Homo sapiens
Database: Enrichr library RNAseq Automatic GEO Signatures Human
Study: GSE134459
Set type: genes differentially expressed between conditions of a GEO RNA-seq study

Up-regulated or higher (250):
NDN EIF3CL ZNF300 IRS1 ZBED10P PCDHA7 STK11IP AP000347.2 PHKG1 PALMD MEIS3P2 RP11-468E2.1 ZIC4 GPX7 IGHVII-44-2D GTSF1 NTF3 ZNF732 FERRY3 NME1-NME2 CTC-260F20.3 PDE4DIPP4 HOXA7 ATP5F1EP2 PNLDC1
POTEH RP11-234B24.6 TMEM220 EIF4A2P3 NSUN5P1 GUCY1B2 SNRPEP2 RP11-691N7.6 ADAM33 SPPL2B EIF2S3B CCDC144A ANKRD53 PCED1A CCDC144CP SERPINH1 RPL3P2 RP11-347H15.5 PHF2P2 SERP2 CYP2E1 RP11-848P1.9 AL592183.1 MRPS36P1 PAGE2
RP11-33O4.2 TIGIT RINL IGDCC4 BLOC1S5-TXNDC5 SYCP2L NYNRIN BAGE2 SEC22B NF1P11 LIME1 ADAMTS7 PKD1P6 NISCH ANKZF1 KANSL1L TSPYL3 CAND2 HYCC1 USP24P1 RP11-341D18.6 USP32P3 AC005943.2 ZNF662 SPCS2P4
FRG1EP POTEG AC145212.1 ABCC10 MMEL1 PRSS30P AC092881.1 RAD52 DNAJA1P2 TMEM63C PCDHGA7 CH25H TPTE AC104534.3 ZNF90 DHFRP1 PCDHA6 NAP1L1 RP11-536C10.26 AP4M1 ZNF214 MYH1 RAB6C-AS1 GCNT4 EIF4A1P4
CTD-2134P3.2 KCNS1 VAMP8 DSCR8 TNFRSF10D IGHV4-34 ECHDC2 KIF12 AC016739.2 PCDHGA1 CENPIP1 SLC4A11 IGHVII-44-2 RP11-572P18.1 SPAG8 SYNGAP1 SYCE1 PKD1P1 SGSM2 RP11-724O16.1 FRG1FP SYCP2 RP11-211N8.3 MED15P1 MYH8
NF1P8 TIA1 PSMC1P2 DXO RRN3P2 IRAK3 NF1P4 TAS2R14 XAGE1A ZNF630 CLDN23 FHP1 CCNL2 MED15P7 PCDHB6 AKR1E2 RP6-186E3.1 CD27 TSPAN11 RGL4 GZMM NAALADL1 SRP68P3 H3-7 PCDHGA9
SPINK9 TLR2 CDK5RAP3 PABPC1L TM6SF2 NF1P10 XAGE1B KLHL35 MT1M XXBAC-BCX105D18.9 SEC16B GCHFR GNGT1 FMOD RPS2P32 RSRP1 SLCO6A1 OPN1SW RP11-134F2.7 TBX20 LRRC37A PCDHGB1 RP11-288C17.1 MAGEA4 FTCD
PEDS1-UBE2V1 KRR1 DSCR4 PCDHGA12 PHETA2 KCNJ12 DNAAF11 RP11-536C10.10 RP11-452D2.2 GLB1L PHYHD1 MYOZ3 FRG1DP LLNLF-173C4.1 RP11-219A15.1 MX2 DDX17 NF1P6 FRG1GP GYPE CH17-60O17.11 LENG8 SUSD1 CATSPERT DOC2GP
RP11-415I12.2 RP11-574M7.1 MKRN3 CCN6 TCEA3 FOXL2 MTRNR2L3 SLC66A1LP H2BP2 SLCO1A2 CRABP1 PAN2 GALM RPL23AP42 MYH13 SLC23A3 ZNF692 NF1P7 ZKSCAN7 USP32P1 MED15P6 RBM14-RBM4 PCDHB3 CLCNKB MAP10
HOXA9 ZNF730 TBX15 LUC7L MACROH2A2 LRRC61 SLC25A5P5 PIGF SLC12A9 GALNS HACD4 GDPD4 ACVRL1 IFFO1 IGHV4-39 WSB1 RP11-512M8.5 DDX43 CCDC3 RP11-288E14.2 CD4 ZNF354C ZNF334 MAGEA5P POU6F2

Down-regulated or lower (250):
RPL5, PRMT2IP, GAPVD1, PRMT3, MARK4, ALG9, CAMK4, DKC1, KDM4D, NANS, GSTO1, BCAP31, HAGH, RAB35, LAS1L, NFRKB, RP11-217O12.1, CDK5RAP2, NCOR2, MTFMT, RLIM, RPS7, NDUFB10, AC004453.8, LYAR,
TSR2, RPL9, SRPRA, RP11-1035H13.3, RP11-756A22.7, NBEAL1, RBBP7, SLAIN1, GTPBP6, FDX1, RP11-761N21.2, NAAA, PRPS2, MRRF, TNFSF13B, NACA3P, RP11-38O23.4, CKS1BP3, PIN4, RFLNB, NCAPD3, MRPS2, LCMT1, PTPA, AC010970.2,
PQBP1, PUS3, RPF1, CAMSAP1, RP11-312J18.5, HMGN2P5, AC005517.3, RPL10AP2, DDX6, ZBTB7A, SLC22A16, GLE1, ATP5MG, YBX1P1, NFKBIE, ARL16, TMEM164, CCT7, DDX10, FADS1, PSMA5, PGAM5, ANP32B, BUD13, JSRP1,
CWC15, SPP1, IL1RAPL1, EXOSC2, NSDHL, SURF4, RP11-673C5.1, RPL35, PSME4, MTMR2, PSG2, UBE2M, MRPL23, RPL38, NAPRT, SLC37A4, FAM91A3P, NONO, HMBS, EEF1A1P11, PIPSL, AC091654.7, ATG3, TNFSF9, FGF23,
RAMACL, TBC1D1, RPS4X, CDK16, FTSJ3, VPS26B, BNIP3P1, GCFC2, NBPF26, ZNF302, APOOL, SLC35F2, MICALL1, AAK1, CHAF1B, PCDHGB7, ARL3, AC083899.3, DLAT, RPS7P14, RANP1, ZPR1, EMD, TIMM8B, LRP8,
HIKESHI, EIF2S3, CTB-63M22.1, DNTTIP2, C11orf98, HEPACAM, CASK, MELTF, PHEX, MIF4GD, PNPO, HMGA1P1, NKRF, PPP2R1B, LRRC69, DTNB, RP11-665C16.9, GABRP, HSP90AA6P, RPL36A, PPP6C, GBP1P1, LETM1, PDCL3, MCF2L,
CEP78, PRELID1P1, RPL7A, ZNF121, FXYD5, CNRIP1, DCUN1D5, EIF4A3, SCML1, EIF3C, TTL, RPSAP48, CFAP68, SMS, SURF2, RPS6KA6, RPL24P4, FHL3, RP11-819M15.2, ELOVL7, HMGN2P3, RP11-298I3.5, PRPF4, RPS7P4, SALL4,
RP11-641D5.1, TAB3, KCNJ3, PRRG3, UQCRHL, AC243587.1, RPS15P5, RFC5, SLC17A5, PPIAP9, PSMB7, HNRNPA1L3, MAP2K1, GTF2B, SNRPFP1, BLVRB, ALG1L6P, AC024592.12, C2CD2L, TOR1AIP2, ELK1, NPAT, MAFG, TXLNG, GTF3C5,
NDUFA12, BRD4, RP3-347M6.1, HMGN2P17, APOBEC3D, NOCT, STAMBPL1, CTSC, EI24, DEAF1, RPL3P4, SINHCAFP3, SET, HSPE1P3, FDX1P1, RPS4XP22, SYAP1, TRAPPC4, SNRPEP4, SLC25A6, USP9X, ZNF613, ST3GAL4, NAP1L1P1, NUP188,
MRPL37, FPGS, AIFM2, ZNF773, PANX1, GPM6A, CFAP251, ALG8, TMCC3, RPS25, SPTLC1P1, ECPAS, TTF1, CCT4, SBNO1, EEF1A1P1, TSSC2, DAB2IP, NOC4L, KCNJ15, RDX, PCGF2, MED27, SLC35F6, RPL41P2
